Acifran
Homo sapiens, Harmonizome dataset DeepCoverMOA Drug Mechanisms of Action

Link: https://pubchem.ncbi.nlm.nih.gov/compound/51576
Set type: drug perturbation
Association: gene-small molecule associations by differential expression of gene following small molecule perturbation
Measurement: protein expression by mass spectrometry

High expression (100):
- ZC3H6 (zinc finger CCCH-type containing 6)
- CNTRL (centriolin)
- MARK4 (microtubule affinity regulating kinase 4)
- ICOSLG (inducible T cell costimulator ligand)
- PPP1R26 (protein phosphatase 1 regulatory subunit 26)
- TESC (tescalcin)
- TXNDC16 (thioredoxin domain containing 16)
- TRIM35 (tripartite motif containing 35)
- PLEKHG2 (pleckstrin homology and RhoGEF domain containing G2)
- ACTBL2 (actin beta like 2)
- HSP90AB4P (heat shock protein 90 alpha family class B member 4, pseudogene)
- TNNC2 (troponin C2, fast skeletal type)
- HSPA12B (heat shock protein family A (Hsp70) member 12B)
- MED31 (mediator complex subunit 31)
- KANK3 (KN motif and ankyrin repeat domains 3)
- ST6GALNAC4 (ST6 N-acetylgalactosaminide alpha-2,6-sialyltransferase 4)
- UTP14C (UTP14C small subunit processome component)
- STARD13 (StAR related lipid transfer domain containing 13)
- R3HDM2 (R3H domain containing 2)
- ANKRD46 (ankyrin repeat domain 46)
- KCTD20 (potassium channel tetramerization domain containing 20)
- ALG10B (ALG10 alpha-1,2-glucosyltransferase B)
- DYNLT3 (dynein light chain Tctex-type 3)
- ABCB4 (ATP binding cassette subfamily B member 4)
- ADAM17 (ADAM metallopeptidase domain 17)
- MAP3K20 (mitogen-activated protein kinase kinase kinase 20)
- ONECUT3 (one cut homeobox 3)
- NHSL1 (NHS like 1)
- NUDT6 (nudix hydrolase 6)
- SOCS7 (suppressor of cytokine signaling 7)
- BBS9 (Bardet-Biedl syndrome 9)
- EID2 (EP300 interacting inhibitor of differentiation 2)
- PHF13 (PHD finger protein 13)
- PRELID3B (PRELI domain containing 3B)
- ZNF618 (zinc finger protein 618)
- KIAA0825 (KIAA0825)
- LINS1 (lines homolog 1)
- AREL1 (apoptosis resistant E3 ubiquitin protein ligase 1)
- METTL6 (methyltransferase 6, tRNA N3-cytidine)
- FBXL15 (F-box and leucine rich repeat protein 15)
- GSE1 (Gse1 coiled-coil protein)
- RTL6 (retrotransposon Gag like 6)
- SPPL3 (signal peptide peptidase like 3)
- DENND4B (DENN domain containing 4B)
- DZIP3 (DAZ interacting zinc finger protein 3)
- VRK1 (VRK serine/threonine kinase 1)
- FAM219B (family with sequence similarity 219 member B)
- MCRIP2 (MAPK regulated corepressor interacting protein 2)
- ZNF431 (zinc finger protein 431)
- CLTA (clathrin light chain A)
- PRSS12 (serine protease 12)
- FARP1 (FERM, ARH/RhoGEF and pleckstrin domain protein 1)
- MON1B (MON1 vesicular trafficking associated B)
- CALU (calumenin)
- FAM193B (family with sequence similarity 193 member B)
- DPYD (dihydropyrimidine dehydrogenase)
- USH2A (usherin)
- ELK3 (ETS transcription factor ELK3)
- MCOLN3 (mucolipin TRP cation channel 3)
- ELK4 (ETS transcription factor ELK4)
- OSMR (oncostatin M receptor)
- UGCG (UDP-glucose ceramide glucosyltransferase)
- RGP1 (RGP1 partner of RAB6A GEF complex)
- SPRED2 (sprouty related EVH1 domain containing 2)
- SLC6A6 (solute carrier family 6 member 6)
- HIVEP2 (HIVEP zinc finger 2)
- ALDH3B1 (aldehyde dehydrogenase 3 family member B1)
- RCAN1 (regulator of calcineurin 1)
- RND3 (Rho family GTPase 3)
- METAP2 (methionyl aminopeptidase 2)
- DTD2 (D-aminoacyl-tRNA deacylase 2)
- CCSAP (centriole, cilia and spindle associated protein)
- MKX (mohawk homeobox)
- ZDHHC2 (zDHHC palmitoyltransferase 2)
- MSRB2 (methionine sulfoxide reductase B2)
- MOCS1 (molybdenum cofactor synthesis 1)
- GPBP1L1 (GC-rich promoter binding protein 1 like 1)
- BCO2 (beta-carotene oxygenase 2)
- TMEM184A (transmembrane protein 184A)
- CEP295 (centrosomal protein 295)
- METTL9 (methyltransferase 9, His-X-His N1(pi)-histidine)
- NCKAP5L (NCK associated protein 5 like)
- SLC45A1 (solute carrier family 45 member 1)
- CSTPP1 (centriolar satellite-associated tubulin polyglutamylase complex regulator 1)
- TMEM64 (transmembrane protein 64)
- WWOX (WW domain containing oxidoreductase)
- DES (desmin)
- HSBP1 (heat shock factor binding protein 1)
- DERPC (DERPC proline and glycine rich nuclear protein)
- SLC25A44 (solute carrier family 25 member 44)
- ARHGEF35 (Rho guanine nucleotide exchange factor 35)
- MCTP2 (multiple C2 and transmembrane domain containing 2)
- LIN7A (lin-7 cell polarity scaffold A)
- MSL3 (MSL complex subunit 3)
- EVL (Enah/Vasp-like)
- ZFPM1 (zinc finger protein, FOG family member 1)
- AGFG2 (ArfGAP with FG repeats 2)
- ATXN7L1 (ataxin 7 like 1)
- BRWD1 (bromodomain and WD repeat domain containing 1)
- BPTF (bromodomain PHD finger transcription factor)

Low expression (100):
CPLANE1, TTLL4, ADPRH, YPEL5, STARD3, GEMIN7, ADGRG6, THAP9, TCF7L2, SH3RF2, TRPM7, MEX3A, LCORL, BBS10, FN1, ADAP2, KMT2B, IFT57, NOCT, CCAR2, TSKU, LYPD3, RNF19A, BTBD7, WNT10B,
NR1D2, MLLT6, PEDS1, KDM4D, MOSPD3, SMO, SNED1, ZNF174, MED28, PPARD, NRBP2, AKNA, NPNT, LANCL3, ZNF692, MYNN, SEMA4G, TBC1D16, CCDC110, SRD5A3, FDXACB1, SLC3A2, FAM241B, POLR2K, ZFTRAF1,
OSGIN1, B9D1, SLC29A1, CDKN1A, PAG1, BCOR, CLIC6, ZNF169, IDUA, PRXL2C, CUBN, DYNC2I1, DPYSL2, SGSM1, SIGMAR1, EWSR1, COX10, SEMA4C, CCDC85B, EIF1AX, MICB, LINGO1, FGB, NAP1L1, NAB1,
SLC5A3, KCTD21, MLXIPL, OTC, CLTCL1, FBXL3, CLK2, ERBB4, RNF13, ANKRD13C, JPT1, ANXA6, PMS2, TRMO, ZNF302, CCT6B, LAMA1, KDELR2, HACE1, CNBP, EYS, ETAA1, C2orf42, AGRN, DAP
